Organism: Homo sapiens
Source: Enrichr library LINCS L1000 Chem Pert
Set type: genes differentially expressed after treatment with a drug or compound
Resource: https://clue.io/

Up-regulated or higher (77):
AASS, ABCA5, ACO2, AICDA, ANKRD36BP2, AP2S1, ARHGAP12, ARHGAP33, ARHGAP35, ARID5B, ARL6IP1, ARSD, ATP6V0C, BOP1, C11orf71, CCDC59, CD84, CDC40, CORO1A, DICER1, DNAJC9, DSG2, EN1, ESR1, FBXL12,
FOXC2, GABRB3, GAPDH, GHR, GLP2R, GPR22, HEMK1, HLA-DRA, HLF, HNF4G, HSP90B1, HSPH1, IGHM, ITGB3, KIF18B, LAP3, LSM14A, MARS1, MELK, NOS3, NPRL3, PHGDH, PHKB, POLR1HASP, PRCP,
PTK2B, RAD50, RAD51C, TAF4, TCP10L3, TM4SF1, TWF2, UBE2C, UBQLN2, ZNF586, ZNF783, ZNF79, ZNF821, ZNF83, ZNF839, ZNF84, ZNF91, ZNF93, ZNHIT1, ZNHIT2, ZNHIT6, ZNRF4, ZP2, ZPBP, ZRSR2,
ZSCAN12, ZYX

Down-regulated or lower (20):
ABCC6 PLSCR1 EIF2B3 SGCB CXCL2 STX4 ADAR VCAN ABCC8 API5 FBXO9 MPZL1 ACOX1 GPD2 PKLR C10orf95 ADCK2 CUL4A AGK GATD3

Gene list: CPC014 HCC515 6H-stk249718-10.0
